Set: Cediranib
Species: Homo sapiens
Database: Enrichr library Proteomics Drug Atlas 2023
Set type: proteins whose abundance changes after treatment with a compound
Resource: https://www.nature.com/articles/s41587-022-01539-0

Up-regulated or higher (149):
- ABCA13 (ATP binding cassette subfamily A member 13)
- ABHD2 (abhydrolase domain containing 2, acylglycerol lipase)
- ABHD3 (abhydrolase domain containing 3, phospholipase)
- ACAT2 (acetyl-CoA acetyltransferase 2)
- ACLY (ATP citrate lyase)
- ACSL1 (acyl-CoA synthetase long chain family member 1)
- ACSS2 (acyl-CoA synthetase short chain family member 2)
- ACVR1B (activin A receptor type 1B)
- ACVR2A (activin A receptor type 2A)
- ADGRG1 (adhesion G protein-coupled receptor G1)
- ALDOC (aldolase, fructose-bisphosphate C)
- APLP2 (amyloid beta precursor like protein 2)
- APOB (apolipoprotein B)
- APOE (apolipoprotein E)
- APP (amyloid beta precursor protein)
- AREG (amphiregulin)
- ARHGEF35 (Rho guanine nucleotide exchange factor 35)
- B4GALT5 (beta-1,4-galactosyltransferase 5)
- BMPR1A (bone morphogenetic protein receptor type 1A)
- BSDC1 (BSD domain containing 1)
- C4BPA (complement component 4 binding protein alpha)
- CALCOCO2 (calcium binding and coiled-coil domain 2)
- CD63 (CD63 molecule)
- CD81 (CD81 molecule)
- CDKN1A (cyclin dependent kinase inhibitor 1A)
- CLDND1 (claudin domain containing 1)
- CLN3 (CLN3 lysosomal/endosomal transmembrane protein, battenin)
- CLSTN3 (calsyntenin 3)
- CTSL (cathepsin L)
- CYP1A1 (cytochrome P450 family 1 subfamily A member 1)
- CYP51A1 (cytochrome P450 family 51 subfamily A member 1)
- DDR1 (discoidin domain receptor tyrosine kinase 1)
- DENND5B (DENN domain containing 5B)
- DHCR24 (24-dehydrocholesterol reductase)
- DHCR7 (7-dehydrocholesterol reductase)
- DTX3L (deltex E3 ubiquitin ligase 3L)
- EPHA5 (EPH receptor A5)
- ERBB3 (erb-b2 receptor tyrosine kinase 3)
- ERG28 (ergosterol biosynthesis 28 homolog)
- F13A1 (coagulation factor XIII A chain)
- F2RL1 (F2R like trypsin receptor 1)
- FADS1 (fatty acid desaturase 1)
- FAR1 (fatty acyl-CoA reductase 1)
- FASN (fatty acid synthase)
- FDFT1 (farnesyl-diphosphate farnesyltransferase 1)
- FDPS (farnesyl diphosphate synthase)
- FGFBP1 (fibroblast growth factor binding protein 1)
- FGFR1 (fibroblast growth factor receptor 1)
- FGFR4 (fibroblast growth factor receptor 4)
- FN1 (fibronectin 1)
- GALNS (galactosamine (N-acetyl)-6-sulfatase)
- GGPS1 (geranylgeranyl diphosphate synthase 1)
- GJB3 (gap junction protein beta 3)
- GNE (glucosamine (UDP-N-acetyl)-2-epimerase/N-acetylmannosamine kinase)
- HMGCR (3-hydroxy-3-methylglutaryl-CoA reductase)
- HMGCS1 (3-hydroxy-3-methylglutaryl-CoA synthase 1)
- HMOX1 (heme oxygenase 1)
- HSD17B7 (hydroxysteroid 17-beta dehydrogenase 7)
- IDH1 (isocitrate dehydrogenase (NADP(+)) 1)
- IDI1 (isopentenyl-diphosphate delta isomerase 1)
- IFNGR1 (interferon gamma receptor 1)
- IL6ST (interleukin 6 cytokine family signal transducer)
- ITM2B (integral membrane protein 2B)
- ITM2C (integral membrane protein 2C)
- JAK1 (Janus kinase 1)
- JAK2 (Janus kinase 2)
- JAK3 (Janus kinase 3)
- KCNN4 (potassium calcium-activated channel subfamily N member 4)
- KRT222 (keratin 222)
- LAPTM4A (lysosomal protein transmembrane 4 alpha)
- LDLR (low density lipoprotein receptor)
- LPIN1 (lipin 1)
- LRP10 (LDL receptor related protein 10)
- LRP5 (LDL receptor related protein 5)
- LRP8 (LDL receptor related protein 8)
- LSS (lanosterol synthase)
- LTBR (lymphotoxin beta receptor)
- MAP1LC3B2 (microtubule associated protein 1 light chain 3 beta 2)
- MFGE8 (milk fat globule EGF and factor V/VIII domain containing)
- MMAB (metabolism of cobalamin associated B)
- MPZL2 (myelin protein zero like 2)
- MSMO1 (methylsterol monooxygenase 1)
- MVD (mevalonate diphosphate decarboxylase)
- MVK (mevalonate kinase)
- MYRF (myelin regulatory factor)
- NBR1 (NBR1 autophagy cargo receptor)
- NCOA4 (nuclear receptor coactivator 4)
- NDFIP1 (Nedd4 family interacting protein 1)
- NDFIP2 (Nedd4 family interacting protein 2)
- NEU1 (neuraminidase 1)
- NOTCH3 (notch receptor 3)
- NR1D2 (nuclear receptor subfamily 1 group D member 2)
- NR1H2 (nuclear receptor subfamily 1 group H member 2)
- NSDHL (NAD(P) dependent 3-beta-hydroxysteroid dehydrogenase NSDHL)
- OSMR (oncostatin M receptor)
- PBXIP1 (PBX homeobox interacting protein 1)
- PCYT2 (phosphate cytidylyltransferase 2, ethanolamine)
- PLD3 (phospholipase D family member 3)
- PLEKHB2 (pleckstrin homology domain containing B2)
- PLPP2 (phospholipid phosphatase 2)
- PPARD (peroxisome proliferator activated receptor delta)
- PPL (periplakin)
- PRSS8 (serine protease 8)
- PRXL2A (peroxiredoxin like 2A)
- PSAP (prosaposin)
- PTPRS (protein tyrosine phosphatase receptor type S)
- RASSF3 (Ras association domain family member 3)
- RDH11 (retinol dehydrogenase 11)
- RHOB (ras homolog family member B)
- RNF13 (ring finger protein 13)
- RNF130 (ring finger protein 130)
- RNF145 (ring finger protein 145)
- RNF149 (ring finger protein 149)
- RTN4R (reticulon 4 receptor)
- SC5D (sterol-C5-desaturase)
- SCD (stearoyl-CoA desaturase)
- SDCBP (syndecan binding protein)
- SERINC1 (serine incorporator 1)
- SERINC3 (serine incorporator 3)
- SLC16A6 (solute carrier family 16 member 6)
- SLC17A5 (solute carrier family 17 member 5)
- SLC38A2 (solute carrier family 38 member 2)
- SLC49A4 (solute carrier family 49 member 4)
- SPINT2 (serine peptidase inhibitor, Kunitz type 2)
- SQLE (squalene epoxidase)
- SQSTM1 (sequestosome 1)
- SREBF2 (sterol regulatory element binding transcription factor 2)
- STARD4 (StAR related lipid transfer domain containing 4)
- STK35 (serine/threonine kinase 35)
- SYNE4 (spectrin repeat containing nuclear envelope family member 4)
- TAX1BP1 (Tax1 binding protein 1)
- TIMP2 (TIMP metallopeptidase inhibitor 2)
- TM7SF2 (transmembrane 7 superfamily member 2)
- TMEM248 (transmembrane protein 248)
- TMEM59 (transmembrane protein 59)
- TMEM97 (transmembrane protein 97)
- TNFRSF10D (TNF receptor superfamily member 10d)
- TNFRSF12A (TNF receptor superfamily member 12A)
- TNFRSF1A (TNF receptor superfamily member 1A)
- TNFRSF21 (TNF receptor superfamily member 21)
- TNFSF9 (TNF superfamily member 9)
- TPM4 (tropomyosin 4)
- TSPAN3 (tetraspanin 3)
- UBL3 (ubiquitin like 3)
- UGCG (UDP-glucose ceramide glucosyltransferase)
- UNC5B (unc-5 netrin receptor B)
- WBP2 (WW domain binding protein 2)
- ZDHHC2 (zDHHC palmitoyltransferase 2)
- ZDHHC20 (zDHHC palmitoyltransferase 20)

Down-regulated or lower (146):
- ADCY10 (adenylate cyclase 10)
- ALKBH2 (alkB homolog 2, alpha-ketoglutarate dependent dioxygenase)
- ANGPTL4 (angiopoietin like 4)
- ANK2 (ankyrin 2)
- ANTKMT (adenine nucleotide translocase lysine methyltransferase)
- ARHGEF39 (Rho guanine nucleotide exchange factor 39)
- ASAH1 (N-acylsphingosine amidohydrolase 1)
- ASPHD2 (aspartate beta-hydroxylase domain containing 2)
- AURKA (aurora kinase A)
- AURKB (aurora kinase B)
- BAIAP2 (BAR/IMD domain containing adaptor protein 2)
- BCL2L12 (BCL2 like 12)
- BRD10 (bromodomain containing 10)
- BRD3 (bromodomain containing 3)
- BRIP1 (BRCA1 interacting DNA helicase 1)
- BUB1 (BUB1 mitotic checkpoint serine/threonine kinase)
- CCDC112 (coiled-coil domain containing 112)
- CCDC14 (coiled-coil domain containing 14)
- CCN1 (cellular communication network factor 1)
- CCNA1 (cyclin A1)
- CCNA2 (cyclin A2)
- CCNB1 (cyclin B1)
- CCNB2 (cyclin B2)
- CDC20 (cell division cycle 20)
- CDC7 (cell division cycle 7)
- CDCA2 (cell division cycle associated 2)
- CDCA8 (cell division cycle associated 8)
- CENPE (centromere protein E)
- CENPF (centromere protein F)
- CENPO (centromere protein O)
- CIP2A (cellular inhibitor of PP2A)
- CKAP2 (cytoskeleton associated protein 2)
- CLN5 (CLN5 lysosomal BMP synthase)
- CLSPN (claspin)
- COL13A1 (collagen type XIII alpha 1 chain)
- CPVL (carboxypeptidase vitellogenic like)
- DENND1A (DENN domain containing 1A)
- DEPDC7 (DEP domain containing 7)
- DHRS2 (dehydrogenase/reductase 2)
- DKK1 (dickkopf Wnt signaling pathway inhibitor 1)
- DLGAP5 (DLG associated protein 5)
- E2F8 (E2F transcription factor 8)
- EFNB2 (ephrin B2)
- ENC1 (ectodermal-neural cortex 1)
- EPOP (elongin BC and polycomb repressive complex 2 associated protein)
- ESPL1 (extra spindle pole bodies like 1, separase)
- FARP2 (FERM, ARH/RhoGEF and pleckstrin domain protein 2)
- FASTKD3 (FASTK mitochondrial RNA regulator 3)
- GALNT18 (polypeptide N-acetylgalactosaminyltransferase 18)
- GGH (gamma-glutamyl hydrolase)
- GREB1 (growth regulating estrogen receptor binding 1)
- GRTP1 (growth hormone regulated TBC protein 1)
- GTSE1 (G2 and S-phase expressed 1)
- GUSB (glucuronidase beta)
- HELLS (helicase, lymphoid specific)
- HTD2 (hydroxyacyl-thioester dehydratase type 2)
- IGFN1 (immunoglobulin like and fibronectin type III domain containing 1)
- INCENP (inner centromere protein)
- ISCA2 (iron-sulfur cluster assembly 2)
- ITFG2 (integrin alpha FG-GAP repeat containing 2)
- ITGB3BP (integrin subunit beta 3 binding protein)
- IVNS1ABP (influenza virus NS1A binding protein)
- KIAA0825 (KIAA0825)
- KIF11 (kinesin family member 11)
- KIF18A (kinesin family member 18A)
- KIF20A (kinesin family member 20A)
- KIF20B (kinesin family member 20B)
- KIF22 (kinesin family member 22)
- KIF2C (kinesin family member 2C)
- KNL1 (kinetochore scaffold 1)
- LRRC20 (leucine rich repeat containing 20)
- LYRM1 (LYR motif containing 1)
- MALSU1 (mitochondrial assembly of ribosomal large subunit 1)
- MARK2 (microtubule affinity regulating kinase 2)
- MCM8 (minichromosome maintenance 8 homologous recombination repair factor)
- MCPH1 (microcephalin 1)
- MIS18A (MIS18 kinetochore protein A)
- MRC2 (mannose receptor C-type 2)
- MRPL33 (mitochondrial ribosomal protein L33)
- MRPS21 (mitochondrial ribosomal protein S21)
- MSX1 (msh homeobox 1)
- MTFMT (mitochondrial methionyl-tRNA formyltransferase)
- MTG1 (mitochondrial ribosome associated GTPase 1)
- NCAM1 (neural cell adhesion molecule 1)
- NFE2L1 (NFE2 like bZIP transcription factor 1)
- NUSAP1 (nucleolar and spindle associated protein 1)
- OIP5 (Opa interacting protein 5)
- ORC6 (origin recognition complex subunit 6)
- PBK (PDZ binding kinase)
- PCLAF (PCNA clamp associated factor)
- PIMREG (PICALM interacting mitotic regulator)
- PLEKHA2 (pleckstrin homology domain containing A2)
- PLK1 (polo like kinase 1)
- POLA2 (DNA polymerase alpha 2, accessory subunit)
- POLR2H (RNA polymerase II, I and III subunit H)
- PPT1 (palmitoyl-protein thioesterase 1)
- PROSER2 (proline and serine rich 2)
- PTTG1 (PTTG1 regulator of sister chromatid separation, securin)
- RAD18 (RAD18 E3 ubiquitin protein ligase)
- RAD54L (RAD54 like)
- RBM18 (RNA binding motif protein 18)
- RFLNB (refilin B)
- RFTN1 (raftlin, lipid raft linker 1)
- RRM2 (ribonucleotide reductase regulatory subunit M2)
- RSAD1 (radical S-adenosyl methionine domain containing 1)
- SATB2 (SATB homeobox 2)
- SDCCAG8 (SHH signaling and ciliogenesis regulator SDCCAG8)
- SGO1 (shugoshin 1)
- SGO2 (shugoshin 2)
- SH3BP4 (SH3 domain binding protein 4)
- SHPRH (SNF2 histone linker PHD RING helicase)
- SIVA1 (SIVA1 apoptosis inducing factor)
- SKP2 (S-phase kinase associated protein 2)
- SLC38A10 (solute carrier family 38 member 10)
- SLC7A1 (solute carrier family 7 member 1)
- SLC7A2 (solute carrier family 7 member 2)
- SPDL1 (spindle apparatus coiled-coil protein 1)
- STARD7 (StAR related lipid transfer domain containing 7)
- STIL (STIL centriolar assembly protein)
- STK17A (serine/threonine kinase 17a)
- TACC3 (transforming acidic coiled-coil containing protein 3)
- TBC1D32 (TBC1 domain family member 32)
- TK1 (thymidine kinase 1)
- TMEM11 (transmembrane protein 11)
- TNS4 (tensin 4)
- TONSL (tonsoku like, DNA repair protein)
- TOP2A (DNA topoisomerase II alpha)
- TPX2 (TPX2 microtubule nucleation factor)
- TSEN15 (tRNA splicing endonuclease subunit 15)
- TSPAN31 (tetraspanin 31)
- TTC39A (tetratricopeptide repeat domain 39A)
- TYMS (thymidylate synthetase)
- TYW2 (tRNA wybutosine-synthesizing protein 2)
- UBE2C (ubiquitin conjugating enzyme E2 C)
- UBE2S (ubiquitin conjugating enzyme E2 S)
- UBE2T (ubiquitin conjugating enzyme E2 T)
- UHRF1 (ubiquitin like with PHD and ring finger domains 1)
- VGF (VGF nerve growth factor inducible)
- WWC1 (WW and C2 domain containing 1)
- ZGRF1 (zinc finger GRF-type containing 1)
- ZNF106 (zinc finger protein 106)
- ZNF195 (zinc finger protein 195)
- ZNF302 (zinc finger protein 302)
- ZNF691 (zinc finger protein 691)
- ZSWIM7 (zinc finger SWIM-type containing 7)
- ZWINT (ZW10 interacting kinetochore protein)
